Experiment: AIRE KO MOUSE GSE2585 CREEDSID GENE 273 DOWN
Species: Mus musculus (genes given as human orthologs)
Database: ChEA3 benchmark signatures
Content: genes that go down after a single transcription factor is knocked out, knocked down or overexpressed (GEO study)

Genes (261):
PSMA6, TNNI1, LDHA, UBL5, GSTO1, HOPX, SERPINB2, DUSP11, CLCA1, ROMO1, S100A11, MT4, APOA1, NPM1, CAMP, PIGR, SAA2, APOA4, DNAAF10, SAT1, DNM1, UBD, SPRR1A, HPRT1, RPL21,
COX5B, TACSTD2, ACTG1, TOMM7, TMEM119, TFF3, PSMC6, TMEM45A, ANGPTL1, CLTC, POLR2L, SAMHD1, VMP1, NDUFS2, MDH2, TUBB6, VCP, UGT1A10, AIRE, RGS16, NR2F6, PLPP1, DYNLL1, SPRR2E, ATP5PF,
RBBP7, AKR1A1, ACADM, MMP7, CD9, RPTN, H2BC4, GATM, MICOS10, CXCL1, AOC1, MFGE8, COX6A1, KRT77, RAB11A, UBE2R2, ARPC2, MYL12B, KLK1, COX7C, YWHAQ, HSPA1A, UBB, LAPTM4B, IGFBP6,
PENK, GRPEL2, ATP6V1E1, TRIM25, EPCAM, PAXBP1, CLCA3P, LDHB, SPRR2G, UQCRB, TSC22D1, USP18, LY6D, RAB24, DSTN, PTGR1, HSPA8, GTF2F1, PPA1, CDKN1C, KCTD12, NREP, CD24, C12orf57, NDUFB5,
ITM2B, IFIH1, MTHFS, FABP2, SOCS2, SPP1, KRT7, FABP9, PSAPL1, CNN3, H2AC16, SLC31A1, PRDX1, RASD1, SLPI, SERPING1, RNASEK, NHERF1, ATP5F1A, SLC25A4, SYPL1, RAMAC, VAMP8, IGF2, ABCC3,
PLGRKT, LDLR, PERP, CCL22, ARGLU1, RPL5, CST3, SMAD1, CTRB1, RSRP1, B2M, ABCD3, ATP5MK, PLET1, FEZF2, CLU, FAM3D, RPS24, ANXA1, PISD, NUPR1, NIPSNAP2, CHD4, CALM1, FTH1,
LGALS4, CCL5, DPPA3, DNAJA1, ATP6V1D, TMEM176A, PSMA3, SPRR2F, ATP5F1C, S100A8, TUBA1B, PDCD4, APOE, CD164, SUCLG1, REG3G, GSTM3, MUC13, CXCL2, APOBEC1, JTB, PTMA, IFITM3, PHYH, SGK1,
TMPRSS2, H2AC6, UQCRC2, H3-3B, SAA3P, ANXA4, SPTSSA, CADPS, PCBP1, CTSL, SKAP2, DUSP1, CTSZ, SOD1, GSTA2, C3, OSBPL5, GPX3, DSP, SPG21, LARP4B, FABP5, CAMK2B, COX7A2, ASPRV1,
TUBA1C, ID2, ORM2, PGRMC1, CTNNB1, HSPA1B, COX6C, IER2, POMC, COL7A1, ARPC3, IFRD1, IGF1, IDI1, MARCKSL1, CLDN7, RPL18, CYTIP, LMO7, GNG5, STX4, PDHB, FOS, HSPH1, CD52,
ANXA3, KRT20, CRIP1, RPS11, RPL7, JUND, H19, DIO1, AKIRIN2, IFI30, UQCRQ, H3-3A, KLF4, NDUFA5, ATP6V0C, EWSR1, CXCL9, SRSF5, CALML4, PTPRF, CSN1S1, GSTM1, SNX3, KRT10, EIF4A2,
SPRR1B, U2AF2, COX17, CALM2, NFKBIZ, ALOX15, CD14, PTP4A1, PPIA, APOC2, DBNL
